Organism: Homo sapiens
Source: Enrichr library Diabetes Perturbations GEO 2022
Set type: genes differentially expressed in disease samples or models against controls
Resource: https://appyters.maayanlab.cloud/#/Gene_Expression_T2D_Signatures

Up-regulated or higher (166):
FOXO6, SPAG6, ANKRD34A, FGF16, TNFAIP2, CYP11B1, AVPR1B, FAM167A, IL17D, CD177, OLR1, KCNMB2, PKD1L2, SLC22A6, SYNGR3, HCAR1, MEP1A, CD28, FGF5, NEUROD6, UMOD, IGFBP5, TDRD6, GALR2, SHC3,
DCAF12L2, CLCNKA, ARSI, TAL2, SP7, OSTN, SLC4A10, SULT2A1, PGC, LSM7, GLRA3, STK32B, AURKA, SLC34A1, RP1L1, SULT6B1, TMEM233, CSN2, UTS2B, SACK1D, EFCAB3, ADD2, GREM2, PLCD4, PSD2,
SLC5A8, FAM186B, EVX2, HOXD10, PRUNE2, TPPP2, SLC17A7, GREM1, NPTX2, SIM2, SLC12A1, TPH2, SH3RF2, CAMP, TCEAL7, SCNN1B, ATP4A, KCNJ1, ADAMTS3, SCG2, SLC13A3, MNS1, FAM110C, PCDHB8, LRRC38,
CERS1, SEMA6C, INSM2, MCHR1, MAMSTR, SEC14L5, DRC10, PKP1, MYCN, HOXA11, DNAH2, CITED4, TEKT2, PPM1N, GPR119, TRIM7, ATP6V0A4, CIART, KY, SERPINA12, ZBTB9, CDSN, MYOD1, PHYHIP, PLPP7,
ATP6V1B1, SLC22A8, E2F2, SOBP, RECQL4, CCDC187, ARHGEF16, BDKRB2, HSH2D, KCTD16, LARS2, PACSIN1, TNF, GALNT2, IP6K3, ANKRD1, DNAJC6, RAB19, DEPDC1B, ADAMTS20, STXBP4, MYO1A, RANBP3L, MSLN, REC8,
FUT9, KCNJ4, TFRC, TLL2, BHLHE40, MISP, SYT8, SHD, NPY4R, PAX8, KIF26B, NEU4, FGF6, SDK1, IL23R, RSPO2, DBP, HEPHL1, SLCO5A1, PPP1R3G, RELL2, CAMKV, RHBDL3, MIOX, RNASE13,
COL9A2, SH2D7, CDC25C, NPAS3, ABCA13, RTN4R, SLC12A3, KCNG4, CASQ2, ADCY8, TMEM63C, COL2A1, FAT2, CD3E, FAM78A, SYT6

Gene list: GSE155064 LowBCAA-Diet Males Mm Muscle
Study: GSE155064
